Gene set: BF-51-OI57_0.1uM
Species: Homo sapiens
Database: Harmonizome dataset NIBR DRUG-seq U2OS MoA Box Gene Expression Profiles
Description: Dose=0.1uM, Tolazamide (Novartis, 5503)
Link: https://pubchem.ncbi.nlm.nih.gov/compound/5503
Set type: drug perturbation
Association: gene-drug perturbation associations by differential expression of gene following drug perturbation
Measurement: gene expression by RNA-seq

Increased expression (1):
- LSM7 (LSM7 homolog, U6 small nuclear RNA and mRNA degradation associated)

Decreased expression (1):
PRRC2B
